# Omeprazole

Organism: Homo sapiens
Source: Enrichr library LINCS L1000 Chem Pert Consensus Sigs
Set type: genes differentially expressed after treatment with a drug or compound
Resource: https://maayanlab.cloud/sigcom-lincs/#/Download

Up-regulated or higher (243):
COQ8A, PTS, CLIC1, FRZB, GYG2, TAF10, CEP57, G0S2, CASP8, CD40, GAL, TMEM223, FGF13, TIPIN, NDC80, TMEM126B, DOK5, AKR1C3, NELFE, SKIL, QPCT, CDH19, NPTX2, SLC43A3, HMGB1,
NTS, CDKN2C, ARMCX2, PRKCI, UPP1, RPP38, KDM5D, SFRP1, COL6A2, CPB1, KIN, ACAD8, PCSK1, TAX1BP3, SNCA, P2RY14, SCG5, SLPI, CLEC2B, ZNF217, RPL39L, IARS2, GNAI1, STUB1, CDC20,
SNRPE, HSPBAP1, LYN, LMO2, CD320, HOXD1, AXL, CACYBP, CAV2, RARRES2, UCP2, B3GNT2, SLC38A2, HPSE, MRPL18, BTG2, KCTD14, FBXO11, IFI16, AKR1C2, STEAP1, TGFBI, PLA2G12A, FAM111A, SCGB1D2,
FST, ANOS1, LSM5, FABP5, ARNT2, ANXA4, FUT1, LIPT1, NMI, PTGER3, SH3BP4, GPRC5B, SST, DDX10, TRAPPC4, MATN2, PAK1IP1, NFU1, OXA1L, CTNND1, SPON2, PLCXD1, MCUB, PLAAT3, LGR4,
RAI2, POLR3G, AZGP1, PPP1R14B, SNAPC5, LCMT2, PLIN1, TMEFF1, CALCB, UAP1, ARG2, TGIF1, ADGRG6, ANXA1, TAF1A, ITGB1BP1, CAV1, WFDC2, SRPRA, COQ2, LCN2, HMGB2, OLFML3, MUC4, MET,
PIMREG, HHEX, MMP2, ANPEP, ALG8, LRIG1, CYBA, IFRD2, CFI, CPE, CYTL1, HOMER2, GPX1, METTL18, IL1R1, PAK1, MMADHC, RAD51AP1, GPX3, ZNF589, ASPH, RBM34, CLNS1A, TIPARP, CASP10,
KLK10, RND3, ZNF544, AKR1C1, CD200, ARMCX1, MRPL16, MAL, FXYD5, PEX3, PLSCR3, PTPRG, CSGALNACT1, HSD17B12, RXYLT1, SPC25, PKP2, MPZL2, GCLC, RPS4Y1, ADGRG2, PTEN, CCK, SNX10, ACSM3,
EEF1D, TFPI, PCDH8, NUP43, THYN1, IMPA2, SP3, ALDH1A2, PLAAT4, ITM2A, RAP2B, NLRP2, SH3BGRL3, RPP40, RBP1, KATNA1, ALOX5, G3BP1, DUSP6, MRS2, ST6GAL1, RGS2, AKR1B10, OIP5, NAT1,
NSG1, GPATCH2, APRT, RBPMS, BLNK, PPP1R1A, POLR2I, TMEM158, FASTKD3, MT1X, NME4, STIMATE, SF3A2, GPC3, CNIH4, RIOX2, MTERF3, KYNU, DUSP4, NVL, UGP2, FCGBP, PLK2, MOCOS, ASS1,
CHRDL1, L1TD1, WWTR1, SORL1, NMU, VTCN1, GCFC2, GEMIN2, CASP4, PSPH, ALDH3A1, GPN3, LPAR6, PPCS, TXNDC9, MDK, EIF1AY, PLAC8

Down-regulated or lower (247):
ABCA2, ABCC5, ABR, ACO2, ACSF2, ACTA2, ADAM12, ADAMTS1, ADARB1, AGR2, AHCYL1, AKAP12, ALCAM, ALDH18A1, AMDHD2, ANGPT1, ANXA6, APOL1, AQP4, AREG, ARL6IP5, ARPP19, ATP1A1, ATP6AP1, AZU1,
B4GALT5, BEX1, BHLHE41, BSG, C1QA, C1QB, CADM1, CALB1, CAMK2B, CAMK2N1, CASP2, CASP7, CCL18, CCL19, CCNB1, CD59, CDK18, CDKN1A, CDKN2A, CHST2, CLCN3, CLU, COL11A1, COPA, CPA3,
CRH, CST7, CSTA, CTIF, CTSB, CTSG, CXCL13, CXCL2, CYB5A, CYBB, CYCS, CYFIP2, DBH, DDHD2, DDX17, DEPP1, DIO2, DLST, DNAJB2, DNM1L, DRAM1, DSP, DST, DYRK1A, E2F2,
EFNB2, ELAVL1, ENO2, ENPP2, EPS8L2, EREG, ETHE1, EYA2, FABP4, FASN, FBN1, FGF1, FGFR3, FKBP5, FLNA, FSD1, FSTL3, FXYD3, GADD45B, GANAB, GGH, GJA1, GLUL, GOLIM4, GPATCH8,
GPI, GSN, HECTD4, HEG1, HELZ, HMGCS2, HOPX, HP1BP3, IFI27, IFI44L, IFI6, IFITM1, IL2RG, IL32, ISG15, ITGB4, ITGBL1, KCNN4, KIF2C, KLF9, KRT17, KRT19, KRT20, KRT23, KRT5,
KRT6A, KRT7, LAMC2, LAMP3, LAP3, LGALS4, LOX, LRBA, LRRC32, LRRN3, LSS, LTBP1, LTBP2, LY6D, LY6E, MAPKAPK2, MARCKS, MAX, MEIS1, METRN, MFAP3L, MGST3, MICAL2, MICAL3, MMP12,
MMP19, MMP9, MX1, MYBPC1, MYLK, MYO6, NEBL, NPDC1, NPIPB3, NTRK2, OAS1, OAS3, OLFM4, P4HA1, P4HTM, PALLD, PFKL, PGC, PIEZO2, PIK3R1, PJA2, PLCB4, PLPP3, PLXNB1, PMP22,
PNMA2, POSTN, PPA1, PRMT1, PRR16, PSAP, PURA, RAB14, RAB25, RAD23B, RASSF4, RELB, RGS4, RHOB, RHOBTB3, RNASE3, RRS1, RUNX1, S100A10, S100A14, S100A2, SCARB2, SCD, SEC14L1, SEL1L3,
SELENOP, SFN, SFTPC, SH3GLB2, SH3YL1, SLC12A2, SLC1A1, SLC1A3, SLC22A5, SLC26A2, SLC26A3, SLC5A6, SLC7A7, SMC1A, SNAP25, SOX9, SPINK2, SRGN, SRSF1, STAT2, STC2, SULF1, SYBU, SYT11, TAGLN2,
TARP, TCAF1, TFF3, TGM2, THBS1, TJP2, TLR4, TNIK, TRAPPC3, TRIM22, TSC22D3, TTC3, TXNIP, UBE2G2, UGCG, USP18, VCAM1, VWA8, XAF1, ZBTB38, ZFHX4, ZNF91
